CPC004 VCAP 24H-erythrosine sodium-10.0
Homo sapiens, Enrichr library LINCS L1000 Chem Pert

Set type: genes differentially expressed after treatment with a drug or compound
Resource: https://clue.io/

Up-regulated or higher (75):
- H2BC8 (H2B clustered histone 8)
- ATP2B1 (ATPase plasma membrane Ca2+ transporting 1)
- ZNHIT6 (zinc finger HIT-type containing 6)
- ZRSR2 (zinc finger CCCH-type, RNA binding motif and serine/arginine rich 2)
- CALY (calcyon neuron specific vesicular protein)
- ZNF783 (zinc finger protein 783)
- ZNF232 (zinc finger protein 232)
- AFF1 (ALF transcription elongation factor 1)
- GAP43 (growth associated protein 43)
- ZSCAN16 (zinc finger and SCAN domain containing 16)
- ZYX (zyxin)
- NPR1 (natriuretic peptide receptor 1)
- MAIP1 (matrix AAA peptidase interacting protein 1)
- ZP2 (zona pellucida glycoprotein 2)
- ZNRF4 (zinc and ring finger 4)
- CAV2 (caveolin 2)
- CD40 (CD40 molecule)
- EPAS1 (endothelial PAS domain protein 1)
- ATP6V0E1 (ATPase H+ transporting V0 subunit e1)
- C6orf62 (chromosome 6 open reading frame 62)
- KCNK5 (potassium two pore domain channel subfamily K member 5)
- ZNF329 (zinc finger protein 329)
- PLGRKT (plasminogen receptor with a C-terminal lysine)
- BIRC3 (baculoviral IAP repeat containing 3)
- NPRL3 (NPR3 like, GATOR1 complex subunit)
- ZNF93 (zinc finger protein 93)
- IGFBP1 (insulin like growth factor binding protein 1)
- ATN1 (atrophin 1)
- CCDC30 (coiled-coil domain containing 30)
- NR3C1 (nuclear receptor subfamily 3 group C member 1)
- CORO1A (coronin 1A)
- ZNHIT2 (zinc finger HIT-type containing 2)
- ADCY2 (adenylate cyclase 2)
- DPM3 (dolichyl-phosphate mannosyltransferase subunit 3, regulatory)
- NTRK3 (neurotrophic receptor tyrosine kinase 3)
- H4C3 (H4 clustered histone 3)
- IFNW1 (interferon omega 1)
- PIP4K2A (phosphatidylinositol-5-phosphate 4-kinase type 2 alpha)
- CRX (cone-rod homeobox)
- AMOT (angiomotin)
- CARTPT (CART prepropeptide)
- DTX2 (deltex E3 ubiquitin ligase 2)
- ZNF839 (zinc finger protein 839)
- EFCAB11 (EF-hand calcium binding domain 11)
- ZNHIT1 (zinc finger HIT-type containing 1)
- SOS2 (SOS Ras/Rho guanine nucleotide exchange factor 2)
- GOLGA2 (golgin A2)
- DLEC1 (DLEC1 cilia and flagella associated protein)
- RASGRP2 (RAS guanyl releasing protein 2)
- INO80B (INO80 complex subunit B)
- ZNF174 (zinc finger protein 174)
- NEU2 (neuraminidase 2)
- GNAZ (G protein subunit alpha z)
- GFAP (glial fibrillary acidic protein)
- ZZEF1 (zinc finger ZZ-type and EF-hand domain containing 1)
- OGFOD3 (2-oxoglutarate and iron dependent oxygenase domain containing 3)
- DAPK2 (death associated protein kinase 2)
- KRT4 (keratin 4)
- KIF1B (kinesin family member 1B)
- ZPBP (zona pellucida binding protein)
- ATP6V0C (ATPase H+ transporting V0 subunit c)
- PSMA2 (proteasome 20S subunit alpha 2)
- IL15 (interleukin 15)
- CMAS (cytidine monophosphate N-acetylneuraminic acid synthetase)
- ZSCAN12 (zinc finger and SCAN domain containing 12)
- ANK2 (ankyrin 2)
- PTPN21 (protein tyrosine phosphatase non-receptor type 21)
- TAOK2 (TAO kinase 2)
- MVB12B (multivesicular body subunit 12B)
- AOX1 (aldehyde oxidase 1)
- POLR1HASP (POLR1H antisense, pseudogene)
- GGA3 (golgi associated, gamma adaptin ear containing, ARF binding protein 3)
- H2AC11 (H2A clustered histone 11)
- IFNGR1 (interferon gamma receptor 1)
- ZNF84 (zinc finger protein 84)

Down-regulated or lower (69):
- ABCC3 (ATP binding cassette subfamily C member 3)
- ABHD2 (abhydrolase domain containing 2, acylglycerol lipase)
- ABHD4 (abhydrolase domain containing 4, N-acyl phospholipase B)
- AGRN (agrin)
- APOL5 (apolipoprotein L5)
- AQP1 (aquaporin 1 (Colton blood group))
- ARAP2 (ArfGAP with RhoGAP domain, ankyrin repeat and PH domain 2)
- ASS1 (argininosuccinate synthase 1)
- ATG4B (autophagy related 4B cysteine peptidase)
- ATOX1 (antioxidant 1 copper chaperone)
- ATP5MJ (ATP synthase membrane subunit j)
- BZW1 (basic leucine zipper and W2 domains 1)
- CALR (calreticulin)
- CAMSAP1 (calmodulin regulated spectrin associated protein 1)
- CAND1 (cullin associated and neddylation dissociated 1)
- CCDC144A (coiled-coil domain containing 144A)
- CCNC (cyclin C)
- CCND3 (cyclin D3)
- CD55 (CD55 molecule (Cromer blood group))
- CD86 (CD86 molecule)
- CD8A (CD8 subunit alpha)
- CDK1 (cyclin dependent kinase 1)
- CDK5RAP3 (CDK5 regulatory subunit associated protein 3)
- CDK9 (cyclin dependent kinase 9)
- CHML (CHM like Rab escort protein)
- CLTA (clathrin light chain A)
- CNPPD1 (cyclin Pas1/PHO80 domain containing 1)
- COL6A1 (collagen type VI alpha 1 chain)
- CYP20A1 (cytochrome P450 family 20 subfamily A member 1)
- DCTN3 (dynactin subunit 3)
- DECR1 (2,4-dienoyl-CoA reductase 1)
- DHDDS (dehydrodolichyl diphosphate synthase subunit)
- DNAH3 (dynein axonemal heavy chain 3)
- DSN1 (DSN1 component of MIS12 kinetochore complex)
- DSP (desmoplakin)
- E2F4 (E2F transcription factor 4)
- ELK4 (ETS transcription factor ELK4)
- EPAS1 (endothelial PAS domain protein 1)
- EXOC2 (exocyst complex component 2)
- GPATCH2L (G-patch domain containing 2 like)
- GRTP1 (growth hormone regulated TBC protein 1)
- GTF2E2 (general transcription factor IIE subunit 2)
- H3C11 (H3 clustered histone 11)
- HNRNPH2 (heterogeneous nuclear ribonucleoprotein H2)
- IKBKB (inhibitor of nuclear factor kappa B kinase subunit beta)
- LSM5 (LSM5 homolog, U6 small nuclear RNA and mRNA degradation associated)
- MBNL1 (muscleblind like splicing regulator 1)
- MEF2C (myocyte enhancer factor 2C)
- MICALL1 (MICAL like 1)
- PAPPA2 (pappalysin 2)
- PIN1 (peptidylprolyl cis/trans isomerase, NIMA-interacting 1)
- POU5F1P4 (POU class 5 homeobox 1 pseudogene 4)
- PRR15L (proline rich 15 like)
- SERPINA6 (serpin family A member 6)
- SMNDC1 (survival motor neuron domain containing 1)
- SOX11 (SRY-box transcription factor 11)
- SPDEF (SAM pointed domain containing ETS transcription factor)
- SPP1 (secreted phosphoprotein 1)
- STX1A (syntaxin 1A)
- SUPV3L1 (Suv3 like RNA helicase)
- TM9SF3 (transmembrane 9 superfamily member 3)
- TNFRSF21 (TNF receptor superfamily member 21)
- TOPBP1 (DNA topoisomerase II binding protein 1)
- TXNDC9 (thioredoxin domain containing 9)
- UBE3B (ubiquitin protein ligase E3B)
- YWHAQ (tyrosine 3-monooxygenase/tryptophan 5-monooxygenase activation protein theta)
- ZNF10 (zinc finger protein 10)
- ZSCAN2 (zinc finger and SCAN domain containing 2)
- ZWILCH (zwilch kinetochore protein)
